Organism: Homo sapiens
Source: Enrichr library Old CMAP
Set type: genes differentially expressed after treatment with a drug or compound
Resource: http://www.broadinstitute.org/cmap/

Up-regulated or higher (100):
- COL5A1 (collagen type V alpha 1 chain)
- EDA (ectodysplasin A)
- BCAM (basal cell adhesion molecule (Lutheran blood group))
- KLHL35 (kelch like family member 35)
- NUDT2 (nudix hydrolase 2)
- TNRC6B (trinucleotide repeat containing adaptor 6B)
- NFKBIL1 (NFKB inhibitor like 1)
- CEP57 (centrosomal protein 57)
- WWP2 (WW domain containing E3 ubiquitin protein ligase 2)
- CEACAM4 (CEA cell adhesion molecule 4)
- XYLT2 (xylosyltransferase 2)
- MAPK10 (mitogen-activated protein kinase 10)
- ARVCF (ARVCF delta catenin family member)
- MAP4 (microtubule associated protein 4)
- NXT2 (nuclear transport factor 2 like export factor 2)
- CREB3L1 (cAMP responsive element binding protein 3 like 1)
- ADISSP (adipose secreted signaling protein)
- SLC1A3 (solute carrier family 1 member 3)
- SMAD6 (SMAD family member 6)
- WEE1 (WEE1 G2 checkpoint kinase)
- PTPN18 (protein tyrosine phosphatase non-receptor type 18)
- CPE (carboxypeptidase E)
- TULP3 (TUB like protein 3)
- N4BP1 (NEDD4 binding protein 1)
- PCSK7 (proprotein convertase subtilisin/kexin type 7)
- HIRIP3 (HIRA interacting protein 3)
- PIM1 (Pim-1 proto-oncogene, serine/threonine kinase)
- PPCDC (phosphopantothenoylcysteine decarboxylase)
- OSGIN1 (oxidative stress induced growth inhibitor 1)
- POLR3D (RNA polymerase III subunit D)
- RAB3A (RAB3A, member RAS oncogene family)
- SLC49A3 (solute carrier family 49 member 3)
- TNFRSF25 (TNF receptor superfamily member 25)
- HPS4 (HPS4 biogenesis of lysosomal organelles complex 3 subunit 2)
- IDH3G (isocitrate dehydrogenase (NAD(+)) 3 non-catalytic subunit gamma)
- NT5E (5'-nucleotidase ecto)
- YPEL1 (yippee like 1)
- MINDY3 (MINDY lysine 48 deubiquitinase 3)
- CUEDC1 (CUE domain containing 1)
- UCHL1 (ubiquitin C-terminal hydrolase L1)
- FAF1 (Fas associated factor 1)
- ASXL1 (ASXL transcriptional regulator 1)
- ISCA1 (iron-sulfur cluster assembly 1)
- ZNRF4 (zinc and ring finger 4)
- LOC80054
- ZNF518A (zinc finger protein 518A)
- POLD4 (DNA polymerase delta 4, accessory subunit)
- RPL14 (ribosomal protein L14)
- MYL10 (myosin light chain 10)
- RHOV (ras homolog family member V)
- GSTM5 (glutathione S-transferase mu 5)
- MBD3 (methyl-CpG binding domain protein 3)
- ARAP1 (ArfGAP with RhoGAP domain, ankyrin repeat and PH domain 1)
- PDK1 (pyruvate dehydrogenase kinase 1)
- ZNF408 (zinc finger protein 408)
- KRIT1 (KRIT1 ankyrin repeat containing)
- GTF3C4 (general transcription factor IIIC subunit 4)
- LRRK1 (leucine rich repeat kinase 1)
- C8B (complement C8 beta chain)
- SBNO2 (strawberry notch homolog 2)
- PIEZO1 (piezo type mechanosensitive ion channel component 1 (Er blood group))
- UBOX5 (U-box domain containing 5)
- MRPL57 (mitochondrial ribosomal protein L57)
- ERN2 (endoplasmic reticulum to nucleus signaling 2)
- EGR1 (early growth response 1)
- SNAPC4 (small nuclear RNA activating complex polypeptide 4)
- PPDPF (pancreatic progenitor cell differentiation and proliferation factor)
- NUDT11 (nudix hydrolase 11)
- INTS15 (integrator complex subunit 15)
- APOC1 (apolipoprotein C1)
- STARD8 (StAR related lipid transfer domain containing 8)
- KCNAB2 (potassium voltage-gated channel subfamily A regulatory beta subunit 2)
- SPG7 (SPG7 matrix AAA peptidase subunit, paraplegin)
- TXNRD3 (thioredoxin reductase 3)
- AAMDC (adipogenesis associated Mth938 domain containing)
- KLHL28 (kelch like family member 28)
- ECM1 (extracellular matrix protein 1)
- LOC647070
- KIFAP3 (kinesin associated protein 3)
- NOP16 (NOP16 nucleolar protein)
- COL4A1 (collagen type IV alpha 1 chain)
- WIZ (WIZ zinc finger)
- MECP2 (methyl-CpG binding protein 2)
- CLPB (ClpB family mitochondrial disaggregase)
- SLC11A2 (solute carrier family 11 member 2)
- GDPD5 (glycerophosphodiester phosphodiesterase domain containing 5)
- FCHO1 (FCH and mu domain containing endocytic adaptor 1)
- PHC1 (polyhomeotic homolog 1)
- ATP7A (ATPase copper transporting alpha)
- TMEM161A (transmembrane protein 161A)
- SBF1 (SET binding factor 1)
- ALDH1L1 (aldehyde dehydrogenase 1 family member L1)
- KLF6 (KLF transcription factor 6)
- H2AC11 (H2A clustered histone 11)
- ICAM1 (intercellular adhesion molecule 1)
- FADS2 (fatty acid desaturase 2)
- CHRNA2 (cholinergic receptor nicotinic alpha 2 subunit)
- SEMA3A (semaphorin 3A)
- ARHGAP45 (Rho GTPase activating protein 45)
- POMT1 (protein O-mannosyltransferase 1)

Down-regulated or lower (100):
MARCHF8, ABLIM3, ACADM, ACAP2, ACOT8, ACTR8, AGK, ANKRD10, ANXA2P3, AP1G2, ARGLU1, ARHGAP5, CASC3, CASZ1, CCDC68, CHCHD7, CHORDC1, CLASRP, CLDND1, CLK1, CPOX, CRYL1, CTAGE9, CTSO, DCLRE1B,
DCP1A, DDIT3, DDX46, DENND4B, DIP2A, DLEU2, DMBT1, DNAJC7, DOCK1, DPYD, DYNC2H1, EXD2, EXOC5, FBXO3, FKBP1B, FUBP3, GMCL1, HIRA, HPSE, IGFBP2, IL17RA, IL4R, JAM3, KCTD3, KCTD5,
KDM5C, KRT6A, LMBR1L, LOC100288387, LOC220594, LRCH3, MAMLD1, MEIS3P1, MFSD12, MKLN1, MOCS2, MPP3, MUL1, NHEJ1, NRGN, NUCB2, PAK6, PAQR3, PARG, PCNX4, PFKFB3, PIGB, PIGN, PMEPA1, QTRT2,
RAD51AP1, RHBDF2, SLC22A4, SLC2A10, SLC2A9, SLC50A1, SMS, SPSB1, STK16, SUPT3H, TBCCD1, TLE5, TPCN1, TSEN2, TSSC4, TTF2, TTLL12, TUBA3C, UBE2NL, USP32, WLS, YRDC, ZCCHC10, ZDHHC18, ZKSCAN3

Gene set: amiloride-1890
